Gene set: LJP005 MCF10A 3H-SB590885-10
Species: Homo sapiens
Database: Enrichr library LINCS L1000 Chem Pert
Set type: genes differentially expressed after treatment with a drug or compound
Resource: https://clue.io/

Up-regulated or higher (32):
TPSAB1 CD99 TPSB2 CPE SPTSSA FABP7 H1-2 TFAP2B SPINK1 FGFR3 TNFSF10 RGS2 BST2 DDX3Y TMT1A DHRS2 TMEM255A CBR3 MATN2 PEG3 H2BC12 RPS4Y1 S100A10 EIF1AY CLGN
REEP1 TSC22D3 GPC3 GSTM3 ASS1 H2BC5 AGT

Down-regulated or lower (60):
- ABCA1 (ATP binding cassette subfamily A member 1)
- ABCG1 (ATP binding cassette subfamily G member 1)
- ACSL1 (acyl-CoA synthetase long chain family member 1)
- AGTR1 (angiotensin II receptor type 1)
- AMIGO2 (adhesion molecule with Ig like domain 2)
- CA12 (carbonic anhydrase 12)
- CCL20 (C-C motif chemokine ligand 20)
- CCN1 (cellular communication network factor 1)
- CCN2 (cellular communication network factor 2)
- CD200 (CD200 molecule)
- CEACAM1 (CEA cell adhesion molecule 1)
- CXCL1 (C-X-C motif chemokine ligand 1)
- CXCL5 (C-X-C motif chemokine ligand 5)
- DKK1 (dickkopf Wnt signaling pathway inhibitor 1)
- DUSP4 (dual specificity phosphatase 4)
- DUSP6 (dual specificity phosphatase 6)
- EGR1 (early growth response 1)
- EGR3 (early growth response 3)
- EPCAM (epithelial cell adhesion molecule)
- EPHA2 (EPH receptor A2)
- EREG (epiregulin)
- FAS (Fas cell surface death receptor)
- FOSL1 (FOS like 1, AP-1 transcription factor subunit)
- G0S2 (G0/G1 switch 2)
- GRIA2 (glutamate ionotropic receptor AMPA type subunit 2)
- GSAP (gamma-secretase activating protein)
- HBB (hemoglobin subunit beta)
- HES1 (hes family bHLH transcription factor 1)
- HMGA2 (high mobility group AT-hook 2)
- IGL (immunoglobulin lambda locus)
- JAG1 (jagged canonical Notch ligand 1)
- KRT23 (keratin 23)
- LCN2 (lipocalin 2)
- MAFF (MAF bZIP transcription factor F)
- MGLL (monoglyceride lipase)
- MMP9 (matrix metallopeptidase 9)
- MYC (MYC proto-oncogene, bHLH transcription factor)
- NT5E (5'-nucleotidase ecto)
- NTS (neurotensin)
- PHLDA1 (pleckstrin homology like domain family A member 1)
- PHLDA2 (pleckstrin homology like domain family A member 2)
- PLPP2 (phospholipid phosphatase 2)
- PRKCH (protein kinase C eta)
- RGCC (regulator of cell cycle)
- RIN2 (Ras and Rab interactor 2)
- RPL39L (ribosomal protein L39 like)
- S100A12 (S100 calcium binding protein A12)
- SCNN1A (sodium channel epithelial 1 subunit alpha)
- SERPINA1 (serpin family A member 1)
- SFRP1 (secreted frizzled related protein 1)
- SMURF2 (SMAD specific E3 ubiquitin protein ligase 2)
- SOD2 (superoxide dismutase 2)
- SOX9 (SRY-box transcription factor 9)
- TM4SF1 (transmembrane 4 L six family member 1)
- TMEM158 (transmembrane protein 158)
- TRAF5 (TNF receptor associated factor 5)
- TYMS (thymidylate synthetase)
- UPK1B (uroplakin 1B)
- WFDC2 (WAP four-disulfide core domain 2)
- XIST (X inactive specific transcript)
